# RIPK4

Organism: Homo sapiens
Source: Harmonizome dataset CM4AI KOLF21J CRISPRi Gene Perturbation Atlas
Set type: gene perturbation
Association: gene-gene perturbation associations by differential expression of gene A following perturbation of gene B
Measurement: gene expression by RNA-seq

receptor-interacting serine-threonine kinase 4. The protein encoded by this gene is a serine/threonine protein kinase that interacts with protein kinase C-delta. The encoded protein can also activate NFkappaB and is required for keratinocyte differentiation. This kinase undergoes autophosphorylation. [provided by RefSeq, Jul 2008] (NCBI Entrez Gene Database, 54101)

Increased expression (258):
MUC20, SPAG8, KASH5, AMN, RSPH4A, A1CF, KCNRG, BNC1, CDH17, PIGZ, SRL, CHCT1, CLDN5, MEIS2, C3orf80, CXCR5, CD79A, IL2RB, KLK7, CD34, CCR4, LGALS7B, MEIOSIN, LAMB4, SLITRK3,
SOX1, ZNF503, HLF, TPBGL, ACTL8, CHRD, VIT, TMEM176B, MBD4, PCDHA7, PCDHA3, PCDHA2, THUMPD3, CDH5, ROBO4, LIPH, SPRR1B, BSX, NLRP10, LRRC10B, CARD18, TTLL9, MUC22, MYL1, CDRT15,
TCAF2, APOA2, EPB42, SPINK4, TRIM15, MAGEA2, DCAF4L1, HES3, CCNB3, OR10A6, ADTRP, SH2D6, RTP3, TEKTL1, TMEM275, ROPN1L, ROPN1B, TYROBP, TMIGD1, AWAT1, ABCC11, TMPRSS3, SMPX, CYLC2, GUCY1A1,
CCDC198, CBLIF, SPATA31H1, THSD8, NOTCH2NLB, LOC124903233, CFAP97D2, H3C13, DEFB131A, CFAP276, H1-8, H2BC3, SRPK3, MIOX, BLNK, VCX3A, LRRC3C, SAA1, GLIPR1L2, S100B, PRDM6, TFEC, TLR4, CXCL16, IL1R1,
OR2D3, SHC4, DOK2, GRAP, TSPAN8, IMPG2, ARMCX5-GPRASP2, FAM228A, GATA6, SYT15, GDF9, ZAR1L, SCN10A, RUFY4, WFDC9, LAIR1, MAMLD1, PSKH2, SHISA8, LMOD3, MUC13, CCL15, LACRT, IL21R, S100Z,
PRSS57, ANKRD62, ZNF479, OR3A1, KCNC2, KRT14, GNA15, MRLN, NLRC3, CATIP, SST, LENEP, MOS, GSC2, NOTCH4, GFY, SERPINB7, VMO1, LY6G6C, SIDT1, CFH, LYPD5, CD28, HLA-DQA1, CTXN2,
NT5DC4, PDCD1LG2, FCRLB, TSPYL6, CTSO, SLC38A8, LHX2, CRTAM, VTCN1, CD226, SULT1C3, RNF222, FAM25C, CYP3A43, CROCC2, PADI6, PUS7, TBC1D21, DNAH8, OR13A1, EPHB3, MS4A6A, SLC7A4, WNK4, KCNJ15,
CSPG4, FCGBP, SLC16A5, NPTXR, TRIM65, LMX1B, EGFR, DAGLB, EBF3, TMEM276, MPP2, PDSS2, PTPRT, AMOTL1, ZNF30, CBY1, ABHD3, KCTD10, C22orf39, MED17, VAPA, MRPS21, C8orf82, SSBP2, DKK2,
ADGRD1, DGKK, SGSM2, SPPL2B, GPR146, TFIP11, HNRNPD, NCBP2AS2, RFX2, MAPK10, SPAG7, PCSK1N, SYCE3, HSPB2, EFCAB5, FOXJ1, ZNF451, ACP4, MYH3, FLI1, NICN1, NUDT5, RPS15, VPS41, MYO16,
CD86, IHO1, RBM26, ACVR2A, ATP5PD, SRC, DAAM1, DCP2, FIRRM, SIRAL1, TRIT1, ELMOD1, DNAH11, ZNF382, ZNF213, CHN2, ARL5A, ZNF114, POLK, CYP27A1, MEGF11, SPIDR, TMEM130, PPTC7, NPFFR2,
VSIG10L, ZNF225, TMF1, RPL18, NCOA4, GTF2I, TSFM, ARHGEF16

Decreased expression (99):
- SLC14A2 (solute carrier family 14 member 2)
- CSDC2 (cold shock domain containing C2)
- SPN (sialophorin)
- HSF5 (heat shock transcription factor 5)
- CNBD2 (cyclic nucleotide binding domain containing 2)
- MPPED1 (metallophosphoesterase domain containing 1)
- RAMP3 (receptor activity modifying protein 3)
- CNDP1 (carnosine dipeptidase 1)
- CHTF8 (chromosome transmission fidelity factor 8)
- OR51I2 (olfactory receptor family 51 subfamily I member 2)
- RAD21L1 (RAD21 cohesin complex component like 1)
- ADAM21 (ADAM metallopeptidase domain 21)
- ACSM1 (acyl-CoA synthetase medium chain family member 1)
- KPNA7 (karyopherin subunit alpha 7)
- MT1M (metallothionein 1M)
- DIO2 (iodothyronine deiodinase 2)
- TRPA1 (transient receptor potential cation channel subfamily A member 1)
- RBM44 (RNA binding motif protein 44)
- BARX1 (BARX homeobox 1)
- CSP2 (CS pseudogene 2)
- ERAS (ES cell expressed Ras)
- SLC22A14 (solute carrier family 22 member 14)
- SPAM1 (sperm adhesion molecule 1)
- CACNA1I (calcium voltage-gated channel subunit alpha1 I)
- GDNF (glial cell derived neurotrophic factor)
- MSC (musculin)
- PTK6 (protein tyrosine kinase 6)
- KY (kyphoscoliosis peptidase)
- SV2C (synaptic vesicle glycoprotein 2C)
- EFCC1 (EF-hand and coiled-coil domain containing 1)
- SLC31A2 (solute carrier family 31 member 2)
- UBE2QL1 (ubiquitin conjugating enzyme E2 QL1)
- KLF1 (KLF transcription factor 1)
- PLA2G5 (phospholipase A2 group V)
- DDX60L (DExD/H-box 60 like)
- PRAF2 (PRA1 domain family member 2)
- HCN3 (hyperpolarization activated cyclic nucleotide gated potassium channel 3)
- LRP1B (LDL receptor related protein 1B)
- TTC6 (tetratricopeptide repeat domain 6)
- CHPF (chondroitin polymerizing factor)
- SCARF2 (scavenger receptor class F member 2)
- CDC25B (cell division cycle 25B)
- SHANK1 (SH3 and multiple ankyrin repeat domains 1)
- FOS (Fos proto-oncogene, AP-1 transcription factor subunit)
- ANK1 (ankyrin 1)
- KDM6A (lysine demethylase 6A)
- MFSD8 (major facilitator superfamily domain containing 8)
- TMEM42 (transmembrane protein 42)
- KCTD15 (potassium channel tetramerization domain containing 15)
- NPY (neuropeptide Y)
- PARVB (parvin beta)
- SMIM24 (small integral membrane protein 24)
- C5orf58 (chromosome 5 open reading frame 58)
- OVOL2 (ovo like zinc finger 2)
- XK (X-linked Kx blood group antigen, Kell and VPS13A binding protein)
- S1PR1 (sphingosine-1-phosphate receptor 1)
- SYN1 (synapsin I)
- HIVEP2 (HIVEP zinc finger 2)
- STAT5B (signal transducer and activator of transcription 5B)
- ELP1 (elongator acetyltransferase complex subunit 1)
- FBXW7 (F-box and WD repeat domain containing 7)
- LIG4 (DNA ligase 4)
- ZNF415 (zinc finger protein 415)
- TIMM8A (translocase of inner mitochondrial membrane 8A)
- HCLS1 (hematopoietic cell-specific Lyn substrate 1)
- MAP3K13 (mitogen-activated protein kinase kinase kinase 13)
- MYO9B (myosin IXB)
- AR (androgen receptor)
- DUSP28 (dual specificity phosphatase 28)
- TAMALIN (trafficking regulator and scaffold protein tamalin)
- GPHA2 (glycoprotein hormone subunit alpha 2)
- GPR34 (G protein-coupled receptor 34)
- TFAP2E (transcription factor AP-2 epsilon)
- TCEAL3 (transcription elongation factor A like 3)
- PREX2 (phosphatidylinositol-3,4,5-trisphosphate dependent Rac exchange factor 2)
- FAM186B (family with sequence similarity 186 member B)
- REP15 (RAB15 effector protein)
- RASA3 (RAS p21 protein activator 3)
- HNRNPH1 (heterogeneous nuclear ribonucleoprotein H1)
- ATP2C2 (ATPase secretory pathway Ca2+ transporting 2)
- UBE2J2 (ubiquitin conjugating enzyme E2 J2)
- IFFO1 (intermediate filament family orphan 1)
- MRPL36 (mitochondrial ribosomal protein L36)
- TTK (TTK protein kinase)
- GAB1 (GRB2 associated binding protein 1)
- COX17 (cytochrome c oxidase copper chaperone COX17)
- DIP2B (DIP2 acetate--CoA ligase B (putative))
- IGFBPL1 (insulin like growth factor binding protein like 1)
- MYO3B (myosin IIIB)
- STOM (stomatin)
- NEK3 (NIMA related kinase 3)
- TMEM109 (transmembrane protein 109)
- TMSB15B (thymosin beta 15B)
- RCOR3 (REST corepressor 3)
- CASC3 (CASC3 exon junction complex subunit)
- MTRF1 (mitochondrial translation release factor 1)
- NDUFAF5 (NADH:ubiquinone oxidoreductase complex assembly factor 5)
- C14orf93 (chromosome 14 open reading frame 93)
- NOL8 (nucleolar protein 8)
